Organism: Mus musculus
Source: Enrichr library TF Perturbations Followed by Expression
Set type: genes differentially expressed after knockdown, knockout, mutation or overexpression of the named gene
Resource: http://www.ncbi.nlm.nih.gov/geo/

Up-regulated or higher (321):
Abracl, Acp1, Acta2, Actc1, Adss1, Ahcy, Akr1a1, Apoe, Arl6ip1, Arpc1a, Asnsd1, Atp5f1a, Atp5f1b, Atp5if1, Atp5mc3, Atp5mf, Atp5pb, Atp5pd, Atp5po, Atp6v1f, Atp6v1g1, Atraid, Basp1, Bex2, Bex3,
Birc5, Blmh, Bnip3, Bnip3l, Bsg, Bzw1, Cadm1, Calm2, Cct5, Cct7, Cct8, Cdc34, Cdc37, Cdk2ap1, Cdk4, Cdkn1c, Chchd1, Chchd2, Chgb, Chmp2a, Cks1b, Cnpy2, Coa3, Cope, Cops4,
Cops5, Coq7, Cox5b, Cox7a2, Coxfa4, Cpe, Crabp2, Crmp1, Csde1, Csnk2b, Csrp2, Cst3, Ctnnb1, Ctsl, Dcaf13, Dctn3, Dctpp1, Ddah2, Ddit4, Dll3, Dnaja1, Dstn, Dusp4, Dynlrb1, Eapp,
Echs1, Eef1a1, Eef2, Eif3c, Eif3d, Eif3k, Eif3m, Eif4a1, Eif6, Emb, Emg1, Erh, Exosc7, Fabp5, Fam162a, Fau, Fbl, Fdps, Fkbp4, Flna, Fundc2, Gabarapl1, Gapdh, Gars1, Get3,
Glrx5, Gng3, Golm1, Got1, Gpc3, Gpx1, Gsta4, Gyg1, H1f0, H2az2, H3f3a, H3f3b, Hmgb1, Hmgb3, Hnrnpa1, Hnrnpab, Hnrnpf, Hsbp1, Hsd17b10, Hsp90ab1, Hspa8, Id1, Idh3g, Igf2, Igfbp2,
Ik, Immp1l, Jpt1, Kars1, Krt18, Ldha, Maged1, Maged2, Magoh, Malat1, Manf, Map1lc3b, Mdh1, Mdk, Med31, Med4, Mest, Mrpl12, Mrpl18, Mrpl20, Mrpl24, Mrpl32, Mrpl42, Mrps22, Msmo1,
Mtch1, Myl6, Myl7, Naca, Ndufa2, Ndufa6, Ndufa9, Ndufb3, Ndufs2, Ndufs3, Ndufv2, Nedd4, Nedd8, Neurod1, Neurog3, Nhlh2, Nme1, Nsa2, Nsun2, Nt5dc2, Id3, Pafah1b3, Parl, Pcbp4, Pcna,
Pdcd6, Pdha1, Pfdn5, Pfdn6, Pfn1, Pgam1, Pgk1, Phax, Phb1, Pigq, Pin4, Pkm, Plrg1, Polr2g, Polr2h, Pomp, Pop4, Ppib, Ppid, Ppp1r14a, Prdx2, Prmt5, Prom1, Psma2, Psma4,
Psma6, Psma7, Psmb1, Psmb3, Psmb4, Psmb5, Psmb6, Psmb7, Psmc3, Psmc5, Psmd12, Psmd2, Psmd4, Psmd6, Psmd8, Psme2, Pmp22, Rack1, Ramac, Ranbp1, Rars1, Rfc3, Rpl10, Rpl11, Rpl12,
Rpl18, Rpl18a, Rpl19, Rpl26, Rpl3, Rpl32, Rpl34, Rpl36a, Rpl4, Rpl5, Rpl6, Rpl7, Rpl7a, Rpl8, Rplp0, Rps15, Rps2, Rps25, Rps3, RPS4XP3, Rps5, Rps7, Rps9, Rrm1, Rrp1,
Rsl1d1, Rtca, Rtn1, Sdf2, Sdhb, Sec13, Sec61g, Selenok, Serf2, Sf3a3, Sf3b6, Sinhcaf, Skp1, Slc25a4, Smu1, Snrnp25, Snrpb2, Snrpd1, Snrpd2, Snrpg, Snu13, Acat2, Sod1, Spcs1, Spcs2,
Sqstm1, Srp19, Srsf5, Ssna1, Ssrp1, Stmn1, Stmn2, Stmn3, Stoml2, Sugt1, Sumo3, Taf9, Tagln3, Tars1, Tceal8, Tceal9, Tcp1, Tecr, Tma7, Tmem147, Tmem234, Tmsb10, Tmsb4x, Tnnc1, Tnni1,
Tpi1, Tpm1, Tpm4, Trappc1, Trh, Tspan3, Ttc3, Tubb3, Ubxn1, Uqcrc1, Uqcrc2, Uqcrh, Urod, Use1, Vbp1, Vcp, Vdac2, Vps28, Wdr74, Ywhaz, Zwint

Down-regulated or lower (206):
Myl12a, Sf1, Ero1a, Tpt1, Ran, Mtm1, Phlda1, Slc25a39, Ybx1, Pcbp1, Eif1, Klf2, Rpl28, Slc25a3, Vdac1, Lmnb1, Dynll2, Anp32b, Khdrbs1, Pdcd4, Ybx3, Cbx3, Rpsa, Gcsh, Actg1,
Pam16, Hnrnpa2b1, Psmc4, Cks2, Odc1, Sumo2, Mettl9, Matr3, Uba52, Rps18, Rps10, Impdh2, Tomm20, Ubap2, Sf3a2, Tomm6, Srm, Rplp2, Fscn1, Rpl23a, Rps20, Srsf6, Trim28, Ifitm1, Capza1,
Sox2, Atf1, Eif3f, Eif4g2, Pabpn1, Ywhae, Uba2, Hnrnpk, Eif4h, Zfp42, Cited2, Ssr3, Asns, Rnps1, Arhgdia, Sgk1, Slc2a3, Dhx15, Cdh11, Paics, Kpnb1, Hnrnph1, Eef1b2, Rps27l, Eif2s2,
Cd24a, Ewsr1, Ptma, Rpl27, Phb2, Rbmxl1, Rplp1, Rrm2, Ddx17, H2ax, Sparc, F2r, Snrpe, Sall4, Rpl23, Tcf7l1, Calr, Gja1, Vim, Hnrnpa0, Naf1, Mrfap1, Rpl35, Selenop, Morf4l2,
Lbr, Fkbp1a, Ubc, Rpl21, Cnbp, Col3a1, Chsy1, Gnai2, Ddx5, Oaz1, Cox6a1, Pabpc1, Rps29, Fkbp3, Snrpb, Lrrc58, Mat2a, Rps14, Rpl27a, Rpl10a, Snrpf, Rpl36, Rps26, Dhx16, Ptch1,
Rps28, Rps13, Hmgcs1, Rbbp4, Rpl39, Snx3, Csnk1a1, Nr2f1, Rpl17, Snord47, Vapa, Marcksl1, Chchd10, Rbbp7, Rad21, Spin1, Wsb1, Ndufa13, Spp1, Rps11, Ppp1cb, Srrm1, Actr3, Rps24, Dek,
C1qbp, Ldhb, Tmem165, Hspe1, Tmed2, Hnrnpd, Ei24, S100a11, Cct6a, Rps17, Btg1, Tuba1b, Sfpq, Grsf1, Igf2bp2, Lsm5, Rpl14, Meg3, Tkt, Marcks, Eif4a2, Cd81, Rps8, Dhx9, Brd4,
Snhg6, Rpl35a, Prdx1, Eif5a, Fubp3, Rpl13, Snhg8, Ccn2, Ptges3, Srsf2, Ppp2r1a, Srsf1, Bex1, Scpep1, Akap12, Rpl15, Col4a1, MT2A, Rps21, Gstp1, Mrpl52, Pltp, Set, Pcbp2, Kdelr2,
Srsf7, Sem1, Cs, Pcolce, Cox5a, Polr2k

Gene list: NEUROG3 OE MOUSE GSE3653 CREEDSID GENE 2290
Study: GSE3653
